# TNK2

Organism: Homo sapiens
Source: Harmonizome dataset LINCS L1000 CMAP CRISPR Knockout Consensus Signatures
Set type: gene perturbation
Association: gene-gene associations by differential expression of gene A following perturbation of gene B
Measurement: gene expression by L1000 assay

tyrosine kinase, non-receptor, 2. This gene encodes a tyrosine kinase that binds Cdc42Hs in its GTP-bound form and inhibits both the intrinsic and GTPase-activating protein (GAP)-stimulated GTPase activity of Cdc42Hs. This binding is mediated by a unique sequence of 47 amino acids C-terminal to an SH3 domain. The protein may be involved in a regulatory mechanism that sustains the GTP-bound active form of Cdc42Hs and which is directly linked to a tyrosine phosphorylation signal transduction pathway. Several alternatively spliced transcript variants have been identified from this gene, but the full-length nature of only two transcript variants has been determined. [provided by RefSeq, Jul 2008] (NCBI Entrez Gene Database, 10188)

Increased expression (250):
PROM1, DKK1, KRT19, GSTM3, HBB, SRPX, DEFB1, VCAN, PTHLH, KCNJ16, CXCL12, MPO, FLRT3, FLT3, GNAS, LGALS1, S100A8, RRAGD, ARID4A, GABARAPL1, PEG3, SELL, TSPYL5, S100A10, GULP1,
ATF3, EPCAM, SFRP1, NIBAN1, TACSTD2, CXCL8, KRT18, RAP1GAP2, RAB29, AOX1, RNF125, ANXA3, ADGRL2, HERC5, MT1G, DAZAP2, SERPINB2, GCA, ESRP1, TCN1, SLC18A1, MAP1LC3B, UCHL1, OAT, SH3YL1,
ADGRE1, WASF1, CLDN10, HOMER1, CLDN7, GABRP, SLC5A6, ADD3, FHL1, PTGER4, MXRA7, DNAJC12, MT1X, MT1F, CD36, TRIM22, ANXA1, CAMK2N1, TIMM22, RAB11FIP1, DLK1, UBFD1, CRIP1, FGG, CDKN1A,
PTGIS, SKAP2, SYNGR3, PRPF4, GREB1, LGALS13, HSPB8, IDS, G0S2, ACOT7, CSTA, LDB3, RIPK2, EFHD1, ELANE, HAL, PEG10, SLC15A2, DIO1, ZNF652, PRAME, CTSC, SNCA, MT1H, COLEC11,
ASCL1, PCOLCE2, SLC4A4, TSPYL4, RASSF2, DDIT3, AREG, ZNF165, ALDH1A3, CRYAB, ACAA1, ALB, CAST, LRP2, KRT23, C1orf115, GAS7, AHCY, MAL, TREM1, SLC16A4, AKAP12, LY6E, FMO1, SSR3,
MT2A, EHD3, BAG3, DNMT3A, MT1HL1, SAMHD1, CDH3, ADAMTS5, RALB, R3HDM2, LY75, TNIP1, ACTA2, GUCY2C, KARS1, MUC5AC, DNAJB4, ARMCX1, IFI6, ZBTB10, TFPI, SLC4A1, PPIF, CTSG, TUFT1,
BSPRY, SOBP, MKNK2, TMX4, FAR2, TNFRSF10B, DTX4, ARG2, H2AC25, S100A12, PLLP, FOSL2, C7, CCNG1, GABARAPL2, CPD, SORL1, GPX3, PRR13, TLE4, MSMO1, LZTS3, KRT7, SPARC, PDP1,
GLDC, SLC2A3, MYBPC1, VTCN1, ADGRE5, GRB7, SERPINH1, FMO2, GYG1, MMP7, COG7, S100A9, ATP6V0B, PELI2, CDH2, RNF144A, AZGP1, KRT8, THBS2, FGA, PADI2, IGSF3, CXCL5, IGF2BP3, B4GALT6,
ATIC, MAGEA3, MACIR, CCK, EIF5A, KLF11, TNFAIP3, CDH6, CRABP1, ARL6IP5, BDH2, PPFIBP1, GNS, HOXC6, IL6ST, TYRP1, ACAT1, OLFML3, STEAP1, MAP3K1, MAPKAPK3, EHHADH, IFIT2, TFPI2, SINHCAF,
MAGEA12, ATP8B4, IL1RN, LARP6, TPBG, AZIN1, NFATC3, TUBA1A, SOAT1, G3BP1, SPART, MYCN, DNM1L, NOLC1, NCALD, LBH, NRAS, ALDH3B1, SVIL, COX7A2L, B4GALT5, DNAJC6, STOM, SLCO4C1, TLR4

Decreased expression (248):
USP7 JCHAIN POU2AF1 TPSAB1 CXCL9 TIMP3 TNFRSF17 TMEM158 CD40 C1QB ID1 CHI3L1 PMP22 MZB1 FRZB LEF1 ZEB1 CASP10 CXCL10 C1QA EPHB2 KLF5 MET KIF5B ITPR3
RXRA NELL2 AKR1C1 ITGA6 NVL CHST2 SDC1 SLC1A3 SEPTIN10 ELN CA12 NARF CDK5RAP3 BASP1 MED13 MMP12 MMP11 HPGD GBP1 PLEKHM1 ACSL5 CTSZ NINJ2 LUC7L3 AMDHD2
COL6A2 TMEM259 APOC1 HEPH SMAD7 KRT20 CXADR SNRNP70 SNX11 GAS6 ABCC3 CXCL11 TOX3 SPP1 CD27 LGR5 SLC26A2 FASN ANKRD10 DDX39A VEGFA AIM2 CCN2 SGMS1 PIGR
RGCC SFN FOXF2 A2M TSPAN8 XIC SLC29A1 LUM AKR1C3 MAN2A1 ADORA2B IL7R ITGB4 SCD NOTCH1 HNRNPA3 ID3 CREB1 ADIRF EIF1AX CD79A KIF20A RNF43 FCGR2A PI3
SLC38A1 NMU RGS1 ADGRF5 CDH17 NCOR2 BRD2 MPC2 ZBTB38 CTNND1 TRAF5 LGALS4 RBM6 HERC1 SERPINB5 PODXL AGR2 COLEC12 AQP3 HOXA10 ADAMDEC1 STAG2 SEMA3F CEACAM7 SLTM
TMEM87A PBK HSD17B8 CDC42BPB KCNN4 DOCK4 EFNB2 TRIB2 EPHB6 TYMP FCGBP NR2F1 SERPING1 IPO9 HMGB1 CCRL2 KIAA0232 CBX1 CLEC2B KDM7A HMGCS2 OSBPL10 NSMF C2 SPOCK2
ANOS1 MEST SPARCL1 BTK SNAI2 KCNN3 CENPX PLEC SOWAHC SATB2 ATP5MC1 CLIC5 CCNL2 PIR COL1A2 PLA2G2A TFF3 U2AF2 S100A2 IL18 AOPEP DACH1 GNAO1 NUCKS1 AKR1C2
SFRP4 MFHAS1 TM9SF3 TCF12 IPO13 SON TNS3 RRM1 PLA2G7 H1-2 NAA15 PGGHG EMP3 EPS8 MCOLN1 BPHL SLAMF7 PCGF3 MYO1E PSD3 TGFBI ZNF12 ENO2 SPRY1 SDC2
CP BGN FCGR2B SLC7A8 FABP5 EMP1 IFRD2 HTRA1 SLCO2B1 IGFBP1 CDK2AP1 EMP2 EVI2A CTSK ZBTB35 ACTN4 CLCA1 NEDD4L MMP3 MECOM ABCG1 MYO1D RALGDS KMT5B RNH1
MRTFB PPFIA1 AGAP1 SLC39A8 NEAT1 LTB HSPG2 C1R VPS37B ATP5ME POF1B TCF20 DSG1 GNA11 AXL SMAD6 NOX1 SPON1 PAXIP1 ST6GAL1 TAGLN ZBED5 TCEAL9

Link: https://ncbi.nlm.nih.gov/gene/10188
